Gene list: CPC011 VCAP 24H-tripelennamine citrate-10.0
Species: Homo sapiens
Database: Enrichr library LINCS L1000 Chem Pert
Set type: genes differentially expressed after treatment with a drug or compound
Resource: https://clue.io/

Up-regulated or higher (17):
FAM149B1, ETHE1, PROS1, ARHGAP35, GPR161, LSM14A, ARHGAP32, ADH5, ALDH6A1, CAPN6, BCR, INTS3, MARS1, CORO1A, ALG12, BRD3OS, XBP1

Down-regulated or lower (14):
AGO2, ANK1, COPZ2, FLJ42627, GIT2, GTF2H2B, IL6ST, NENF, NPAS2, OGT, PDGFRL, SASH3, TADA3, TAF6
